Experiment: ZEB2 SHRNA H1 HUMAN GSE69618 DAY2 RNASEQ UP
Species: Homo sapiens
Database: ChEA3 benchmark signatures
Content: genes that go up after a single transcription factor is knocked out, knocked down or overexpressed (GEO study)

Genes (579):
ACTG1, ACTR2, ADAM10, ADCY2, ADGRV1, AFDN, AFF1, AFF4, AKAP9, ALDOA, ANKRD12, AP1S2, AP2B1, APLP2, APP, AQR, ARHGAP29, ARHGAP5, ARL5B, ARL6IP1, ARPP19, ASPM, ASXL1, ATF7IP, ATP5F1A,
ATP5PD, ATRX, BAZ2B, BBX, BCAT1, BCLAF1, BIRC6, BLOC1S6, BLTP1, BLTP3A, BMPR1A, BNIP3, BNIP3L, BOD1L1, BPTF, BRWD1, BRWD3, BTAF1, BTN3A3, C1GALT1, CADM1, CALM2, CALR, CAND1, CANX,
CAPRIN1, CAPZA1, CASP3, CBX5, CCDC50, CCND2, CCNG1, CCNT2, CCT2, CCT3, CCT4, CCT6A, CD24, CD46, CD9, CEBPZ, CENPF, CEP350, CFLAR, CHD2, CHD9, CKAP5, CLIC4, CLTC, CNBP,
CNOT1, CNOT2, CNOT7, CNTNAP2, COPB2, COX7C, CPSF6, CRIPTO, CRYBG3, CSDE1, CTDSPL2, CTNNA1, CTNNB1, CTSC, CUL4B, DARS1, DDX17, DDX3X, DDX3Y, DDX5, DDX6, DEK, DHX15, DHX9, DICER1,
DNAJA1, DNAJB6, DNAJC10, DOCK1, DOP1A, DPPA4, DST, DUSP6, DYNC1LI2, DYNC2H1, EEF1A1, EEF1B2, EEF1G, EEF2, EIF2S1, EIF2S3, EIF3C, EIF3D, EIF3E, EIF3F, EIF3H, EIF3L, EIF3M, EIF4A1, EIF4A2,
EIF4B, EIF4G2, EIF6, ELL2, ELOVL5, ELOVL6, EML4, ENAH, ENC1, ENO1, ENSA, ENY2, EOMES, EPB41L5, EZR, FAT1, FAT3, FDFT1, FERMT2, FGF17, FN1, FNBP1L, FNDC3A, FRK, FRYL,
FSIP2, FSTL1, FTL, FUBP1, FXR1, FZD9, G3BP1, G3BP2, GABRB2, GAPDH, GCC2, GDI2, GJA1, GLUL, GNAS, GOLGA4, GOLGB1, GPATCH2L, GPC4, GPM6A, GRID2, GTF2I, GTF2IP4, H1-3, H1-5,
H2AC19, H2BC18, H2BC5, H3-3A, H3C3, H4C11, H4C5, H4C6, HAS2, HDAC2, HECTD1, HERC2P2, HIF1A, HMGB1, HMGB3, HMGCR, HMGCS1, HMGN1, HMGN2, HNRNPA1, HNRNPA2B1, HNRNPA3, HNRNPC, HNRNPH1, HNRNPK,
HNRNPR, HNRNPU, HSD17B4, HSP90AA1, HSP90AB1, HSP90B1, HSPA8, HSPA9, HSPD1, IFITM1, IGF2BP3, IL17RD, IMPDH2, INPP5F, INTS6, IPO5, IPO7, ITGAV, ITGB1, IVNS1ABP, KAT7, KCNB1, KCNV1, KDM5B, KIF5B,
KIZ, KLHL4, KPNA5, KPNB1, KTN1, L1TD1, LAMA1, LAPTM4A, LAPTM4B, LDHA, LDHB, LHX1, LIFR, LIN28A, LRBA, LRP6, LRPPRC, LRRC75A, LRRK1, LTA4H, LUC7L3, MACROH2A1, MACROH2A2, MARCHF7, MATR3,
MCL1, MCM6, MCM7, MDK, MDN1, MED13, MED13L, MED28, MICA, MIPOL1, MORC4, MORF4L1, MSH2, MSH6, MSI2, MT-ATP8, MT-CO1, MT-CO2, MT-ND1, MT-ND3, MTF2, MTRNR2L6, MYSM1, N4BP2, NACA,
NAP1L1, NASP, NBAS, NBEA, NCKAP1, NCOA4, NEDD4, NKTR, NONO, NPM1, NUCKS1, NUCLEOLIN, NUDCD1, NUDT21, NUFIP2, NUP205, OGA, OGT, OSBPL8, OTX2, P3H2, P4HA1, PABPC1, PAFAH1B2, PAICS,
PANK3, PAPOLA, PATJ, PBX1, PCBP2, PCDH10, PCMTD2, PCNX1, PDGFRA, PDIA3, PDPK1, PFDN5, PGAM4, PGK1, PHF3, PHIP, PHLDB2, PIK3C2A, PKM, PLCG2, PLOD2, PMAIP1, PNISR, PNN, POLB,
POLR1G, POLR2B, POU5F1, PPEF2, PPP1CB, PPP1CC, PPP1R3B, PPP6R3, PRCP, PRKAR1A, PRKD3, PRP4K, PRPF40A, PRRC2C, PRTG, PSIP1, PTAR1, PTCH2, PTMA, PTPN18, PTPRG, PTPRZ1, PUM2, QKI, QSER1,
RAB11A, RAB3B, RACK1, RAD21, RAN, RANBP2, RB1CC1, RBBP4, RBM25, RBM39, RBM5, RBM8A, RBMX, RBPJ, RC3H2, RDX, RESF1, RGPD6, RHOA, RHOBTB3, RICTOR, RIMBP3C, RO60, RPAP2, RPL10A,
RPL11, RPL12, RPL13A, RPL14, RPL15, RPL17, RPL18, RPL18A, RPL19, RPL21, RPL22, RPL23, RPL23A, RPL23AP42, RPL26, RPL27, RPL27A, RPL28, RPL29, RPL3, RPL30, RPL31, RPL32, RPL34, RPL35,
RPL35A, RPL36, RPL36AL, RPL37, RPL37A, RPL38, RPL39, RPL4, RPL41, RPL5, RPL6, RPL7, RPL7A, RPL8, RPL9, RPL9P8, RPLP0, RPLP1, RPLP2, RPN2, RPS10, RPS11, RPS13, RPS14, RPS15,
RPS15A, RPS17, RPS18, RPS19, RPS2, RPS20, RPS21, RPS23, RPS24, RPS25, RPS27, RPS27A, RPS28, RPS29, RPS2P5, RPS3, RPS3A, RPS4X, RPS4Y1, RPS5, RPS6, RPS7, RPS8, RPSA, RSL1D1,
RSL24D1, S100A9, SACK1A, SCAF11, SEMA6A, SEPHS1, SEPTIN6, SEPTIN7, SERBP1, SERPINB9, SERPINE2, SESN3, SET, SETX, SF3B1, SFPQ, SFRP1, SHPRH, SIAE, SINHCAF, SKIC3, SKIL, SLC16A1, SLC19A1, SLC25A3,
SLC25A36, SLC25A5, SLC25A6, SLC2A3, SLC39A10, SLC4A7, SLITRK5, SMAD2, SMARCA1, SMN2, SNRPN, SOD2, SON, SP1, SPECC1, SPTBN1, SRP72, SRP9, SRSF11, SRSF3, SRSF5, SSB, ST13, STAG2, STT3B,
SUMO2, SYNE2, TAF1D, TAOK1, TARDBP, TBL1XR1, TCEA1P2, TET1, TM9SF3, TMBIM6, TMED10, TMEM123, TMEM45A, TMSB4X, TNKS2, TNPO1, TOMM20, TOMM7, TOP2A, TOP2B, TP53BP1, TPI1, TPM4, TPR, TPT1,
TPX2, TRA2B, TRDN, TRIP12, TTC17, TTC3, TTI2, TTN, TUBB2A, TXNIP, U2SURP, UBA52, UBB, UBC, UBE2D3, UBL3, UBR5, USP34, USP9Y, UTRN, UTY, VAV3, VDAC2, VPS13B, VPS35,
WAC, WDFY3, WDR74, WSB1, XPO1, XRCC5, XRN2, YTHDC1, YWHAE, YWHAZ, ZC3H11A, ZFR, ZMYM2, ZNF117, ZNF121, ZNF146, ZNF207, ZNF217, ZNF24, ZNF292, ZNF322P1, ZNF354B, ZNF43, ZNF638, ZNF644,
ZNF664, ZNF730, ZNF770, ZNF91
